Organism: Homo sapiens
Source: Enrichr library LINCS L1000 Chem Pert
Set type: genes differentially expressed after treatment with a drug or compound
Resource: https://clue.io/

Up-regulated or higher (36):
DYNC2LI1, SMC1A, DNAH9, ASRGL1, CDH3, CBLL1, GRID2, SNCA, DCAF10, CYP2W1, EPOR, C5, PHKB, CCL25, C2CD5, JUN, HSD17B11, GDI2, ZNF783, NOS3, CEP72, ATP11A, SOX11, ACSF2, ZNHIT2,
ZNHIT6, PDE4DIP, CDHR1, ANP32A, BTF3P11, AURKA, PTK2B, ERLIN1, FAM13B, APEH, ADH5

Down-regulated or lower (23):
- MAPKAPK2 (MAPK activated protein kinase 2)
- MELK (maternal embryonic leucine zipper kinase)
- RECK (reversion inducing cysteine rich protein with kazal motifs)
- ABCA5 (ATP binding cassette subfamily A member 5)
- APC2 (APC regulator of Wnt signaling pathway 2)
- CCND3 (cyclin D3)
- ADAMTS8 (ADAM metallopeptidase with thrombospondin type 1 motif 8)
- APOA1 (apolipoprotein A1)
- ABCA6 (ATP binding cassette subfamily A member 6)
- ETF1 (eukaryotic translation termination factor 1)
- BTC (betacellulin)
- ACOT7 (acyl-CoA thioesterase 7)
- NPM1 (nucleophosmin 1)
- ZNF586 (zinc finger protein 586)
- FXYD5 (FXYD domain containing ion transport regulator 5)
- CEP135 (centrosomal protein 135)
- DRAM1 (DNA damage regulated autophagy modulator 1)
- EML3 (EMAP like 3)
- KLHL21 (kelch like family member 21)
- EED (embryonic ectoderm development)
- NRG1 (neuregulin 1)
- HSPH1 (heat shock protein family H (Hsp110) member 1)
- CENPC (centromere protein C)

Gene set: CPC019 PC3 6H-BRD-K04695623-10.0
